Gene set: BRD-A94413429_-666_MCF7_6.0_h_10.0_um
Species: Homo sapiens
Database: Harmonizome dataset LINCS L1000 CMAP Signatures of Differentially Expressed Genes for Small Molecules
Set type: small molecule perturbation
Association: gene-small molecule associations by differential expression of gene following small molecule perturbation
Measurement: gene expression by L1000 assay

Increased expression (55):
CD44 SLC7A11 TBC1D9 1060P11.3 HMOX1 DDIT4 HMGCS1 DHCR7 SLC2A6 LSS SC5D FOXO3 DHCR24 PBX3 SYT1 HBP1 SREBF1 ELOVL6 LPIN1 SCD ACLY TNC FADS2 FDFT1 TNNT1
PTGER3 LDLR TNFAIP6 EBP INSIG1 FADS1 TAC1 HMGCR CYP51A1 ACSL3 SQLE MSMO1 ZNF217 ZBTB18 FDPS ME1 PSD3 AZGP1 G6PD AK4 FASN IDI1 DUSP4 TMEM97 SLCO4A1
HSD17B7 S100A2 CD24 BHLHE40 DYRK3

Decreased expression (29):
- ADH1B (alcohol dehydrogenase 1B (class I), beta polypeptide)
- AKAP12 (A-kinase anchoring protein 12)
- CADM1 (cell adhesion molecule 1)
- CCNE2 (cyclin E2)
- CCT2 (chaperonin containing TCP1 subunit 2)
- CHMP4A (charged multivesicular body protein 4A)
- CMAHP (cytidine monophospho-N-acetylneuraminic acid hydroxylase, pseudogene)
- CSTA (cystatin A)
- EXOSC4 (exosome component 4)
- GPRC5A (G protein-coupled receptor class C group 5 member A)
- H2AC6 (H2A clustered histone 6)
- H2BC12 (H2B clustered histone 12)
- HLA-DQA1 (major histocompatibility complex, class II, DQ alpha 1)
- HTRA1 (HtrA serine peptidase 1)
- IGHM (immunoglobulin heavy constant mu)
- IGKC (immunoglobulin kappa constant)
- IGL (immunoglobulin lambda locus)
- KRT7 (keratin 7)
- LGALS3 (galectin 3)
- MCOLN1 (mucolipin TRP cation channel 1)
- MRPS2 (mitochondrial ribosomal protein S2)
- MUC4 (mucin 4, cell surface associated)
- NOP16 (NOP16 nucleolar protein)
- PTGDS (prostaglandin D2 synthase)
- RARRES1 (retinoic acid receptor responder 1)
- RRP12 (ribosomal RNA processing 12 homolog)
- S100P (S100 calcium binding protein P)
- STAT1 (signal transducer and activator of transcription 1)
- UTP14A (UTP14A small subunit processome component)
